BRD-K59317601_INK-128_HA1E_24_h_0.04_um
Homo sapiens, Harmonizome dataset LINCS L1000 CMAP Signatures of Differentially Expressed Genes for Small Molecules

Set type: small molecule perturbation
Association: gene-small molecule associations by differential expression of gene following small molecule perturbation
Measurement: gene expression by L1000 assay

Increased expression (26):
- BAD (BCL2 associated agonist of cell death)
- MTA1 (metastasis associated 1)
- PXMP2 (peroxisomal membrane protein 2)
- GREM1 (gremlin 1, DAN family BMP antagonist)
- XIST (X inactive specific transcript)
- EVI2A (ecotropic viral integration site 2A)
- INHBA (inhibin subunit beta A)
- SFRP4 (secreted frizzled related protein 4)
- ADGRG6 (adhesion G protein-coupled receptor G6)
- OLFM1 (olfactomedin 1)
- ADH1B (alcohol dehydrogenase 1B (class I), beta polypeptide)
- C2CD5 (C2 calcium dependent domain containing 5)
- ANO1 (anoctamin 1)
- RRS1 (regulator of ribosome synthesis 1)
- COL15A1 (collagen type XV alpha 1 chain)
- ITGA6 (integrin subunit alpha 6)
- ITGBL1 (integrin subunit beta like 1)
- NR1H2 (nuclear receptor subfamily 1 group H member 2)
- TCFL5 (transcription factor like 5)
- EPCAM (epithelial cell adhesion molecule)
- CDKN1A (cyclin dependent kinase inhibitor 1A)
- YME1L1 (YME1 like 1 ATPase)
- ABCA1 (ATP binding cassette subfamily A member 1)
- TNS3 (tensin 3)
- 1060P11.3
- TSPAN1 (tetraspanin 1)

Decreased expression (80):
AK4, APOD, AQP3, AUTS2, BNIP3, BZW2, C1orf116, CD47, CFD, CKAP4, COL1A2, CXCL1, CXCL6, CXCL8, CYB5A, DAXX, DCN, DDX3Y, DEGS1, DHCR24, EIF1AY, ELOVL5, ENO1, EPHA3, FABP5,
FAM162A, FKBP14, HMGCS1, HPGD, HSPB8, IGFBP2, JMJD6, JPT1, KDELR2, KDM5D, LDLR, LTF, MDK, ME1, MLEC, MSMO1, MYDGF, NDRG1, NPY, NRN1, PCOLCE2, PCP4, PDLIM4, PGAM1, PGK1,
PGM1, PHGDH, PKM, PKP1, PLAGL1, PNP, PRDX4, RBP1, RCN1, RDH11, RHOB, RPS4Y1, S100A8, S100A9, SC5D, SCD, SFTPB, SLC39A8, SLC7A1, SLN, SMCO4, SQLE, TFAP2B, TMEM45A, TNC,
TPM4, VDAC1, XBP1, ZNF274, ZNF652
